# CPC006 PC3 24H-tg101348-11.1

Organism: Homo sapiens
Source: Enrichr library LINCS L1000 Chem Pert
Set type: genes differentially expressed after treatment with a drug or compound
Resource: https://clue.io/

Up-regulated or higher (108):
- CA4 (carbonic anhydrase 4)
- ETV2 (ETS variant transcription factor 2)
- VWA7 (von Willebrand factor A domain containing 7)
- CAPN10 (calpain 10)
- CHN2 (chimerin 2)
- APBB2 (amyloid beta precursor protein binding family B member 2)
- NIBAN1 (niban apoptosis regulator 1)
- BCL6 (BCL6 transcription repressor)
- ANGEL2 (angel homolog 2)
- GATA4 (GATA binding protein 4)
- CFH (complement factor H)
- ATP1B1 (ATPase Na+/K+ transporting subunit beta 1)
- C5 (complement C5)
- RAD50 (RAD50 double strand break repair protein)
- CSTF1 (cleavage stimulation factor subunit 1)
- BABAM2 (BRISC and BRCA1 A complex member 2)
- SZRD1 (SUZ RNA binding domain containing 1)
- NPHS2 (NPHS2 stomatin family member, podocin)
- GOLGB1 (golgin B1)
- JPT2 (Jupiter microtubule associated homolog 2)
- AOX1 (aldehyde oxidase 1)
- EI24 (EI24 autophagy associated transmembrane protein)
- APPBP2 (amyloid beta precursor protein binding protein 2)
- TANC2 (tetratricopeptide repeat, ankyrin repeat and coiled-coil containing 2)
- TBC1D1 (TBC1 domain family member 1)
- NABP1 (nucleic acid binding protein 1)
- TCP11L1 (t-complex 11 like 1)
- GPD2 (glycerol-3-phosphate dehydrogenase 2)
- CCND2 (cyclin D2)
- CTNNA1 (catenin alpha 1)
- ACO2 (aconitase 2)
- GCAT (glycine C-acetyltransferase)
- LONP2 (lon peptidase 2, peroxisomal)
- PRPH (peripherin)
- HMOX2 (heme oxygenase 2)
- ITGA4 (integrin subunit alpha 4)
- KCNK1 (potassium two pore domain channel subfamily K member 1)
- ATP2B1 (ATPase plasma membrane Ca2+ transporting 1)
- RSU1 (Ras suppressor protein 1)
- DST (dystonin)
- DYRK2 (dual specificity tyrosine phosphorylation regulated kinase 2)
- ATP6V0A1 (ATPase H+ transporting V0 subunit a1)
- APOC1 (apolipoprotein C1)
- GHR (growth hormone receptor)
- EN1 (engrailed homeobox 1)
- FZD9 (frizzled class receptor 9)
- CAMK2B (calcium/calmodulin dependent protein kinase II beta)
- MAPKAPK2 (MAPK activated protein kinase 2)
- FAM174C (family with sequence similarity 174 member C)
- AHCYL2 (adenosylhomocysteinase like 2)
- DNAJC16 (DnaJ heat shock protein family (Hsp40) member C16)
- CDH17 (cadherin 17)
- MAMLD1 (mastermind like domain containing 1)
- CCNA2 (cyclin A2)
- ACAP1 (ArfGAP with coiled-coil, ankyrin repeat and PH domains 1)
- CEP104 (centrosomal protein 104)
- VCAM1 (vascular cell adhesion molecule 1)
- WIPI1 (WD repeat domain, phosphoinositide interacting 1)
- RETREG2 (reticulophagy regulator family member 2)
- DAPK1 (death associated protein kinase 1)
- ARHGAP35 (Rho GTPase activating protein 35)
- INKA2 (inka box actin regulator 2)
- AMDHD2 (amidohydrolase domain containing 2)
- TMEM97 (transmembrane protein 97)
- IGHM (immunoglobulin heavy constant mu)
- PLGRKT (plasminogen receptor with a C-terminal lysine)
- ADCYAP1 (adenylate cyclase activating polypeptide 1)
- PNP (purine nucleoside phosphorylase)
- P4HA2 (prolyl 4-hydroxylase subunit alpha 2)
- ELF5 (E74 like ETS transcription factor 5)
- ENTREP3 (endosomal transmembrane epsin interactor 3)
- TLR5 (toll like receptor 5)
- PSMG1 (proteasome assembly chaperone 1)
- CAPZB (capping actin protein of muscle Z-line subunit beta)
- H2BC4 (H2B clustered histone 4)
- WASHC3 (WASH complex subunit 3)
- CACNA1D (calcium voltage-gated channel subunit alpha1 D)
- CALD1 (caldesmon 1)
- ALDH3A2 (aldehyde dehydrogenase 3 family member A2)
- GTSE1 (G2 and S-phase expressed 1)
- CPLX2 (complexin 2)
- AKAP7 (A-kinase anchoring protein 7)
- TALDO1 (transaldolase 1)
- LST1 (leukocyte specific transcript 1)
- ATP6V0E1 (ATPase H+ transporting V0 subunit e1)
- SNCA (synuclein alpha)
- MTF2 (metal response element binding transcription factor 2)
- BCL7C (BAF chromatin remodeling complex subunit BCL7C)
- DNMT3L (DNA methyltransferase 3 like)
- CCR9 (C-C motif chemokine receptor 9)
- TAF1A (TATA-box binding protein associated factor, RNA polymerase I subunit A)
- HDAC6 (histone deacetylase 6)
- GRIK1 (glutamate ionotropic receptor kainate type subunit 1)
- EDEM3 (ER degradation enhancing alpha-mannosidase like protein 3)
- GZMH (granzyme H)
- FOSL2 (FOS like 2, AP-1 transcription factor subunit)
- AKR1C2 (aldo-keto reductase family 1 member C2)
- DYSF (dysferlin)
- ACAN (aggrecan)
- NPHS1 (NPHS1 adhesion molecule, nephrin)
- DPT (dermatopontin)
- ODR4 (odr-4 GPCR localization factor homolog)
- CD4 (CD4 molecule)
- RASL12 (RAS like family 12)
- C1orf116 (chromosome 1 open reading frame 116)
- RECK (reversion inducing cysteine rich protein with kazal motifs)
- APOE (apolipoprotein E)
- CCND1 (cyclin D1)

Down-regulated or lower (156):
SSTR3 COL16A1 ANKHD1 COL10A1 DUSP3 ANXA11 FOLH1 CAPZA2 GRK3 ACTB TRIM2 GFI1B ANKRD12 CDKL5 MAOB HLTF LYRM1 EED AP1M2 AMD1 ASB1 MVB12B JADE2 ARHGDIB FRAT2
TIMM9 ATF1 MSH6 STAT5B DEGS1 ANKRD27 FERMT2 ZC2HC1C DIPK2B ARL1 HROB C7 C8orf44 HEBP1 COL11A1 GNA15 CALHM2 BACH1 FYN FRAT1 GATA3 DDX18 CDC16 CLEC7A KDM4C
ARMC8 CDC27 JMJD6 EIF5A HNRNPH3 EIF2B1 HBB ARHGAP33 BCL6 ATP5MJ ACTR5 RUVBL1 H2AC6 EIF3M SHC1 KIFBP USP7 GK CEP72 TOP2A DRAM1 HTR3A CES3 SLC5A6 ATP6V1A
ARRB2 HLF ALAD OXCT1 AMH CHAT GNAI3 ASNS DNAI2 CCNF PSME2 CDH18 ANXA3 CLDN7 GDF2 CBS MAP2K7 GTF2A1 GPX7 CD47 CHRNA4 ASB8 GNPDA1 PTPRC ARHGEF40
DAXX LAGE3 EZH2 AMBRA1 FUBP1 SZRD1 CEP68 IKBKE GGA2 PAFAH1B3 CAPZB RPN1 SMNDC1 ITSN1 ETF1 GUCY1A2 AKT3 GABRG2 DDR1 ALMS1 CHRNA3 OR2B2 ATP6V1D GAPDH NENF
ARL4A NRAS BMP5 KYAT3 POLG2 GMIP NOS3 PCM1 ANXA5 CAMK2G GNAS DCAKD HMGCS1 ADGRE3 CDKN2D FKBP1A AKT1 DDOST NR1H2 ELF5 MYL9 IKBKB LSR ACSBG1 PSD4
EPB41L2 CD86 ADAM5 ASB4 RRP1B COL5A1
